Features unilateral ocular microphthalmia bilateral, PMC6787759 (Table1)
Homo sapiens, Enrichr library Table Mining of CRISPR Studies

Study: PMC6787759
Set type: hits from tables of published CRISPR screens

Genes (95):
- TBC1D32 (TBC1 domain family member 32)
- CRYAA (crystallin alpha A)
- SMCHD1 (structural maintenance of chromosomes flexible hinge domain containing 1)
- POMT2 (protein O-mannosyltransferase 2)
- SOX2 (SRY-box transcription factor 2)
- SALL1 (spalt like transcription factor 1)
- NAA10 (N-alpha-acetyltransferase 10, NatA catalytic subunit)
- ERCC1 (ERCC excision repair 1, endonuclease non-catalytic subunit)
- PQBP1 (polyglutamine binding protein 1)
- TMEM216 (transmembrane protein 216)
- PITX3 (paired like homeodomain 3)
- RPGRIP1L (RPGRIP1 like)
- TMEM98 (transmembrane protein 98)
- ABCB6 (ATP binding cassette subfamily B member 6 (LAN blood group))
- PAX2 (paired box 2)
- FOXC1 (forkhead box C1)
- RAB18 (RAB18, member RAS oncogene family)
- FREM2 (FRAS1 related extracellular matrix 2)
- PORCN (porcupine O-acyltransferase)
- KMT2D (lysine methyltransferase 2D)
- HDAC6 (histone deacetylase 6)
- SIX6 (SIX homeobox 6)
- GLI2 (GLI family zinc finger 2)
- C12orf57 (chromosome 12 open reading frame 57)
- GDF6 (growth differentiation factor 6)
- CHD7 (chromodomain helicase DNA binding protein 7)
- POMT1 (protein O-mannosyltransferase 1)
- BMP7 (bone morphogenetic protein 7)
- ERCC5 (ERCC excision repair 5, endonuclease)
- YAP1 (Yes1 associated transcriptional regulator)
- PXDN (peroxidasin)
- HCCS (holocytochrome c synthase)
- FOXE3 (forkhead box E3)
- STRA6 (signaling receptor and transporter of retinol STRA6)
- TMX3 (thioredoxin related transmembrane protein 3)
- NHS (NHS actin remodeling regulator)
- SHH (sonic hedgehog signaling molecule)
- IPO13 (importin 13)
- CRPPA (CDP-L-ribitol pyrophosphorylase A)
- VSX2 (visual system homeobox 2)
- HMX1 (H6 family homeobox 1)
- FREM1 (FRAS1 related extracellular matrix 1)
- MAB21L2 (mab-21 like 2)
- B3GALNT2 (beta-1,3-N-acetylgalactosaminyltransferase 2)
- ERCC6 (ERCC excision repair 6, chromatin remodeling factor)
- BCOR (BCL6 corepressor)
- SMO (smoothened, frizzled class receptor)
- BMP4 (bone morphogenetic protein 4)
- ATOH7 (atonal bHLH transcription factor 7)
- ALX1 (ALX homeobox 1)
- FKTN (fukutin)
- ZEB2 (zinc finger E-box binding homeobox 2)
- OTX2 (orthodenticle homeobox 2)
- COL4A1 (collagen type IV alpha 1 chain)
- PRSS56 (serine protease 56)
- SRD5A3 (steroid 5 alpha-reductase 3)
- CEP290 (centrosomal protein 290)
- TCTN2 (tectonic family member 2)
- SMG9 (SMG9 nonsense mediated mRNA decay factor)
- TUBB (tubulin beta class I)
- DOCK6 (dedicator of cytokinesis 6)
- VAX1 (ventral anterior homeobox 1)
- FANCL (FA complementation group L)
- KIF11 (kinesin family member 11)
- SALL4 (spalt like transcription factor 4)
- FKRP (fukutin related protein)
- PAX6 (paired box 6)
- RBP4 (retinol binding protein 4)
- RERE (arginine-glutamic acid dipeptide repeats)
- MFRP (membrane frizzled-related protein)
- TFAP2A (transcription factor AP-2 alpha)
- MITF (melanocyte inducing transcription factor)
- RAB3GAP1 (RAB3 GTPase activating protein catalytic subunit 1)
- HMGB3 (high mobility group box 3)
- DAG1 (dystroglycan 1)
- CSPP1 (centrosome and spindle pole associated protein 1)
- FOXL2 (forkhead box L2)
- FAM111A (FAM111 trypsin like peptidase A)
- SNX3 (sorting nexin 3)
- LRP5 (LDL receptor related protein 5)
- PTCH1 (patched 1)
- SLC25A24 (solute carrier family 25 member 24)
- FRAS1 (Fraser extracellular matrix complex subunit 1)
- CRYBA4 (crystallin beta A4)
- PDE6D (phosphodiesterase 6D)
- TENM3 (teneurin transmembrane protein 3)
- NDP (norrin cystine knot growth factor NDP)
- SMOC1 (SPARC related modular calcium binding 1)
- RAB3GAP2 (RAB3 GTPase activating non-catalytic protein subunit 2)
- GJA1 (gap junction protein alpha 1)
- SIX3 (SIX homeobox 3)
- ALDH1A3 (aldehyde dehydrogenase 1 family member A3)
- POMGNT1 (protein O-linked mannose N-acetylglucosaminyltransferase 1 (beta 1,2-))
- GDF3 (growth differentiation factor 3)
- FNBP4 (formin binding protein 4)
